Organism: Homo sapiens
Source: Enrichr library LINCS L1000 Chem Pert
Set type: genes differentially expressed after treatment with a drug or compound
Resource: https://clue.io/

Up-regulated or higher (40):
- ABAT (4-aminobutyrate aminotransferase)
- ADD3 (adducin 3)
- AKAP12 (A-kinase anchoring protein 12)
- ALDH3A2 (aldehyde dehydrogenase 3 family member A2)
- ANXA1 (annexin A1)
- CDC42 (cell division cycle 42)
- CDKN1A (cyclin dependent kinase inhibitor 1A)
- CELF2 (CUGBP Elav-like family member 2)
- CEMIP (cell migration inducing hyaluronidase 1)
- CERS6 (ceramide synthase 6)
- CNN3 (calponin 3)
- EIF5A (eukaryotic translation initiation factor 5A)
- FSTL1 (follistatin like 1)
- GAGE3
- GLO1 (glyoxalase I)
- GOLM1 (golgi membrane protein 1)
- IER3 (immediate early response 3)
- IFI6 (interferon alpha inducible protein 6)
- IGFBP5 (insulin like growth factor binding protein 5)
- ITGB1BP1 (integrin subunit beta 1 binding protein 1)
- MFAP5 (microfibril associated protein 5)
- MME (membrane metalloendopeptidase)
- MXI1 (MAX interactor 1, dimerization protein)
- NEBL (nebulette)
- NT5E (5'-nucleotidase ecto)
- PCK1 (phosphoenolpyruvate carboxykinase 1)
- PLIN2 (perilipin 2)
- PNMA2 (PNMA family member 2)
- POSTN (periostin)
- PSIP1 (PC4 and SRSF1 interacting protein 1)
- RAB31 (RAB31, member RAS oncogene family)
- RBP1 (retinol binding protein 1)
- SCD (stearoyl-CoA desaturase)
- SLC1A1 (solute carrier family 1 member 1)
- STXBP1 (syntaxin binding protein 1)
- TCF4 (transcription factor 4)
- THBS2 (thrombospondin 2)
- TUBB2B (tubulin beta 2B class IIb)
- UCHL1 (ubiquitin C-terminal hydrolase L1)
- ZSCAN18 (zinc finger and SCAN domain containing 18)

Down-regulated or lower (20):
AGR2, DLK1, DUSP3, FCER1G, GALNT14, HLA-DQA1, S100A11, S100A9, SERPINF1, SLIT2, SPON2, SUV39H1, TCN1, TFF1, TGFBR2, TOB1, TPM4, TRIB2, TSPAN4, TYROBP

Gene list: LJP008 HCC515 24H-mocetinostat-0.12
